# Neuronal Community 3 Gene Signature PMID26060301

Organism: Homo sapiens
Source: Enrichr library HDSigDB Human 2021
Set type: gene signatures collected for Huntington's disease research
Resource: https://www.hdinhd.org/

Genes (9):
- SPARC (secreted protein acidic and cysteine rich)
- CPLX3 (complexin 3)
- PIP5K1B (phosphatidylinositol-4-phosphate 5-kinase type 1 beta)
- KANK2 (KN motif and ankyrin repeat domains 2)
- LAMP5 (lysosome associated membrane protein 5)
- FSCN3 (fascin actin-bundling protein 3)
- NMBR (neuromedin B receptor)
- PROK2 (prokineticin 2)
- SV2C (synaptic vesicle glycoprotein 2C)

Study: PMID:26060301
